CEP170B
Homo sapiens, CM4AI KOLF21J CRISPRi Gene Perturbation Atlas, Harmonizome

Up-regulated genes (294):
SAA4, NKTR, CACNG1, CD6, SYCP2, IZUMO3, PCDHGA7, ZNF444, WDR72, FOXC2, PDILT, FGF7, NPIPB5, HSPB6, DEFB135, SHISA7, KCTD2, CCDC187, DOCK11, EPDR1, MPP4, ZNG1A, SCNN1G, OR51I2, CCL27,
KLHL33, DYNC1H1, COQ9, ST8SIA3, LOC124905976, RAD21L1, PLCH2, SHCBP1L, GLRA3, PVALEF, CCNO, SLC36A2, MRPS21, FAM228A, C10orf53, EPB42, DAO, ODR4, FCER1G, CALR3, PPY, LRRC61, RGCC, CASS4, OXER1,
ABCA8, TPBGL, IL6, MAPK11, EVI5, AANAT, SLC6A12, ADGRE1, ATXN10, NECTIN1, NHERF4, NR1I3, TRARG1, CTSE, CABCOCO1, FBXO34, CPSF4L, ATG14, OR13A1, ADAMTSL5, UGGT1, NKAIN4, PTMA, GNAT3, MYL7,
NR0B1, ABCA4, MYF6, PLA2G4C, CFAP74, DRD2, BIRC7, HHATL, VAV1, NCR3, HDAC5, XAF1, DHRS4, MEIOSIN, SWI5, CIB4, HAUS3, OR14A2, SEC14L3, TEX13B, LY6S, ARMH1, SERPINB4, GDF10, ADAM21,
AUNIP, HHLA1, FAM240C, GADL1, BTNL2, NME8, STK33, CARM1, GPA33, SERF1B, SYT5, SDSL, FAM131C, GPR179, LRRC15, IL23R, DNAJC22, LY6G6C, SPAST, ARL5C, RIIAD1, FYB2, TRIM60, TAS1R3, IMPG1,
KIN, AVP, NUTM2B, TMPRSS11B, KLK4, MTSS2, LTB, DDX5, RASA2, PCDH8, TDO2, VPS36, ZNF98, SLC25A45, KLHL26, HK3, CKAP2L, TPGS2, NSMCE4A, FBXO10, UCN, GPRASP3, CIMIP2B, GLS, CFAP221,
NUP85, UPK1B, TAS2R13, DKKL1, GLYAT, DLX3, TUBAL3, ACOT12, GYPB, LRRC9, TMPRSS12, ASAH2B, RORB, SNTN, C9orf57, PGAM4, DLX6, MORN5, NLRP14, CPED1, C11orf87, OR52N1, NPAS4, C2CD4A, FAM168A,
C3orf22, CCDC7, BDP1, PGLS, APOBEC4, MEGF11, CLEC20A, BOP1, DHRS13, RMND5A, TFR2, EFNA4, SLC32A1, CEACAM8, FERMT3, ATOH8, GALNTL5, MCTP2, PITX3, GLIPR1L2, RNF17, GNG8, AMN, KLK5, ETFBKMT,
UCP1, COX7A2L, SMIM24, INTS7, C20orf204, PGLYRP2, HTR3C, MLANA, NEU4, PDE1A, SLN, SHISA2, ALDH3A1, RSPH4A, C1GALT1C1L, NFYC, SFXN3, THRSP, OR52I2, EPS15, XAB2, KCNH3, PRB3, GPR52, FPR1,
ARL14EPL, SELP, MCCC1, RBMXL2, ATP6V0D2, STAT1, PVRIG, CLDN14, TAS2R30, KLHL6, DEFB134, SLC31A2, H1-4, NDUFA2, GREP1, LST1, SIGLEC15, CASQ1, CFAP157, CPA2, DSG3, TCTN1, CCN5, CCDC122, TAF9B,
ZNF189, LRRC32, ELAVL4, SLC22A25, ADAT3, AKAP12, ERAS, ZC3H11C, VIT, FOXO1, KLLN, SLC2A7, MMP20, GABRA1, RARS1, DDI2, ABCB11, RLN3, TNFRSF19, BDKRB2, TTC28, OR52E4, GRIN3A, ODAPH, YIPF7,
CX3CR1, DNAH12, PDCD6IP, NBPF8, AUTS2, CEP57L1, EIF4EBP3, GPR26, RHEX, VWA3A, OAS3, COL19A1, SOX18, SRARP, SYT12, TIMD4, PRND, ESAM, FOSB
